# CPC006 HEPG2 6H-trichostatin a-10.0

Organism: Homo sapiens
Source: Enrichr library LINCS L1000 Chem Pert
Set type: genes differentially expressed after treatment with a drug or compound
Resource: https://clue.io/

Up-regulated or higher (119):
- CLCN4 (Cl-/H+ antiporter 4)
- GOLGA1 (golgin A1)
- CNPPD1 (cyclin Pas1/PHO80 domain containing 1)
- MAP3K4 (mitogen-activated protein kinase kinase kinase 4)
- PROM1 (prominin 1)
- GHR (growth hormone receptor)
- IGHM (immunoglobulin heavy constant mu)
- AMPH (amphiphysin)
- CREG1 (cellular repressor of E1A stimulated genes 1)
- APAF1 (apoptotic peptidase activating factor 1)
- EIF4B (eukaryotic translation initiation factor 4B)
- EDA2R (ectodysplasin A2 receptor)
- PAGR1 (PAXIP1 associated glutamate rich protein 1)
- WNT7A (Wnt family member 7A)
- CTBP1 (C-terminal binding protein 1)
- CAPN9 (calpain 9)
- TM9SF3 (transmembrane 9 superfamily member 3)
- NOP14-AS1 (NOP14 antisense RNA 1)
- SND1-IT1 (SND1 intronic transcript 1)
- ELOC (elongin C)
- H2BC8 (H2B clustered histone 8)
- MELK (maternal embryonic leucine zipper kinase)
- DNAH3 (dynein axonemal heavy chain 3)
- CCDC144A (coiled-coil domain containing 144A)
- ZNF862 (zinc finger protein 862)
- CCKBR (cholecystokinin B receptor)
- CD68 (CD68 molecule)
- ALDH4A1 (aldehyde dehydrogenase 4 family member A1)
- ZXDB (zinc finger X-linked duplicated B)
- HSPH1 (heat shock protein family H (Hsp110) member 1)
- ZNHIT2 (zinc finger HIT-type containing 2)
- PRCP (prolylcarboxypeptidase)
- ZNF91 (zinc finger protein 91)
- ALDOB (aldolase, fructose-bisphosphate B)
- CYP2A7 (cytochrome P450 family 2 subfamily A member 7)
- BAX (BCL2 associated X, apoptosis regulator)
- PLS1 (plastin 1)
- CHMP6 (charged multivesicular body protein 6)
- C5 (complement C5)
- LAMA3 (laminin subunit alpha 3)
- APOOL (apolipoprotein O like)
- RREB1 (ras responsive element binding protein 1)
- CARD8 (caspase recruitment domain family member 8)
- DCTD (dCMP deaminase)
- ZNF787 (zinc finger protein 787)
- CD163 (CD163 molecule)
- FUT1 (fucosyltransferase 1 (H blood group))
- NRXN2 (neurexin 2)
- ITSN1 (intersectin 1)
- LIG3 (DNA ligase 3)
- PRAMEF11 (PRAME family member 11)
- RETREG2 (reticulophagy regulator family member 2)
- TEDC2 (tubulin epsilon and delta complex 2)
- FBXO24 (F-box protein 24)
- CYFIP1 (cytoplasmic FMR1 interacting protein 1)
- ABR (ABR activator of RhoGEF and GTPase)
- C10orf95 (chromosome 10 open reading frame 95)
- AAK1 (AP2 associated kinase 1)
- GORASP2 (golgi reassembly stacking protein 2)
- ADSL (adenylosuccinate lyase)
- REEP4 (receptor accessory protein 4)
- ATF7IP (activating transcription factor 7 interacting protein)
- ARHGAP11A (Rho GTPase activating protein 11A)
- CCND2 (cyclin D2)
- NUDCD3 (NudC domain containing 3)
- FOSL2 (FOS like 2, AP-1 transcription factor subunit)
- FAM182B (family with sequence similarity 182 member B)
- COL1A1 (collagen type I alpha 1 chain)
- DNASE1L3 (deoxyribonuclease 1L3)
- DHRS7 (dehydrogenase/reductase 7)
- ELK1 (ETS transcription factor ELK1)
- CHD5 (chromodomain helicase DNA binding protein 5)
- ZNHIT6 (zinc finger HIT-type containing 6)
- BIRC2 (baculoviral IAP repeat containing 2)
- ARG2 (arginase 2)
- CCNA2 (cyclin A2)
- PHGDH (phosphoglycerate dehydrogenase)
- ACAT2 (acetyl-CoA acetyltransferase 2)
- TAF9B (TATA-box binding protein associated factor 9b)
- GTF2H3 (general transcription factor IIH subunit 3)
- BEST2 (bestrophin 2)
- WSB2 (WD repeat and SOCS box containing 2)
- SLC5A6 (solute carrier family 5 member 6)
- EIF2D (eukaryotic translation initiation factor 2D)
- AOX1 (aldehyde oxidase 1)
- FAM53C (family with sequence similarity 53 member C)
- NPEPL1 (aminopeptidase like 1)
- CRYGC (crystallin gamma C)
- GRN (granulin precursor)
- FRS2 (fibroblast growth factor receptor substrate 2)
- DHRS12 (dehydrogenase/reductase 12)
- CPNE3 (copine 3)
- ZNF79 (zinc finger protein 79)
- ATP6V0A2 (ATPase H+ transporting V0 subunit a2)
- CFH (complement factor H)
- OSGIN1 (oxidative stress induced growth inhibitor 1)
- SOX11 (SRY-box transcription factor 11)
- CCNA1 (cyclin A1)
- ENTPD4 (ectonucleoside triphosphate diphosphohydrolase 4)
- BAP1 (BRCA1 associated deubiquitinase 1)
- RADX (RPA1 related single stranded DNA binding protein, X-linked)
- CALCRL (calcitonin receptor like receptor)
- RPA1 (replication protein A1)
- CD8B (CD8 subunit beta)
- GNAI3 (G protein subunit alpha i3)
- BCL7C (BAF chromatin remodeling complex subunit BCL7C)
- STX1A (syntaxin 1A)
- DNTTIP2 (deoxynucleotidyltransferase terminal interacting protein 2)
- ZXDC (ZXD family zinc finger C)
- CRYGA (crystallin gamma A)
- DLGAP1 (DLG associated protein 1)
- ZNF783 (zinc finger protein 783)
- HMGXB4 (HMG-box containing 4)
- PSMD9 (proteasome 26S subunit, non-ATPase 9)
- GADD45A (growth arrest and DNA damage inducible alpha)
- C11orf71 (chromosome 11 open reading frame 71)
- F7 (coagulation factor VII)
- DGCR8 (DGCR8 microprocessor complex subunit)
- VCAM1 (vascular cell adhesion molecule 1)

Down-regulated or lower (69):
- INTS9 (integrator complex subunit 9)
- DMAC2L (distal membrane arm assembly component 2 like)
- HILPDA (hypoxia inducible lipid droplet associated)
- EYA2 (EYA transcriptional coactivator and phosphatase 2)
- METRN (meteorin, glial cell differentiation regulator)
- CDK5RAP3 (CDK5 regulatory subunit associated protein 3)
- CDHR1 (cadherin related family member 1)
- PRKCI (protein kinase C iota)
- PWP1 (PWP1 homolog, endonuclein)
- CTNND1 (catenin delta 1)
- NUMA1 (nuclear mitotic apparatus protein 1)
- ACKR1 (atypical chemokine receptor 1 (Duffy blood group))
- FAM153A (family with sequence similarity 153 member A)
- ABCA5 (ATP binding cassette subfamily A member 5)
- ATP5PD (ATP synthase peripheral stalk subunit d)
- PIGF (phosphatidylinositol glycan anchor biosynthesis class F)
- CCL5 (C-C motif chemokine ligand 5)
- ARHGAP32 (Rho GTPase activating protein 32)
- RB1 (RB transcriptional corepressor 1)
- FTSJ1 (FtsJ RNA 2'-O-methyltransferase 1)
- APEH (acylaminoacyl-peptide hydrolase)
- ARHGAP33 (Rho GTPase activating protein 33)
- COL4A6 (collagen type IV alpha 6 chain)
- SH3BP5 (SH3 domain binding protein 5)
- TNPO2 (transportin 2)
- ADAM12 (ADAM metallopeptidase domain 12)
- SMNDC1 (survival motor neuron domain containing 1)
- CD81 (CD81 molecule)
- RRN3 (RNA polymerase I transcription factor RRN3)
- HBB (hemoglobin subunit beta)
- ASMTL-AS1 (ASMTL antisense RNA 1)
- SHTN1 (shootin 1)
- FPGT (fucose-1-phosphate guanylyltransferase)
- ERAP1 (endoplasmic reticulum aminopeptidase 1)
- PREPL (prolyl endopeptidase like)
- KIF17 (kinesin family member 17)
- AURKA (aurora kinase A)
- RFX5 (regulatory factor X5)
- ARID5B (AT-rich interaction domain 5B)
- B3GALT1 (beta-1,3-galactosyltransferase 1)
- ARHGAP28 (Rho GTPase activating protein 28)
- CGGBP1 (CGG triplet repeat binding protein 1)
- WDR83OS (WD repeat domain 83 opposite strand)
- ATP6V1E1 (ATPase H+ transporting V1 subunit E1)
- ICE1 (interactor of little elongation complex ELL subunit 1)
- TUBB6 (tubulin beta 6 class V)
- ATP5MG (ATP synthase membrane subunit g)
- ADAMTS8 (ADAM metallopeptidase with thrombospondin type 1 motif 8)
- BAHCC1 (BAH domain and coiled-coil containing 1)
- ARHGEF7 (Rho guanine nucleotide exchange factor 7)
- JMJD6 (jumonji domain containing 6, arginine demethylase and lysine hydroxylase)
- TSPAN4 (tetraspanin 4)
- DPYSL4 (dihydropyrimidinase like 4)
- ERLIN1 (ER lipid raft associated 1)
- P3H2 (prolyl 3-hydroxylase 2)
- CFAP68 (cilia and flagella associated protein 68)
- AMD1 (adenosylmethionine decarboxylase 1)
- USP14 (ubiquitin specific peptidase 14)
- FAM149B1 (family with sequence similarity 149 member B1)
- CHL1 (cell adhesion molecule L1 like)
- ABCA6 (ATP binding cassette subfamily A member 6)
- EIF2AK1 (eukaryotic translation initiation factor 2 alpha kinase 1)
- STAT5B (signal transducer and activator of transcription 5B)
- FGFR2 (fibroblast growth factor receptor 2)
- DAXX (death domain associated protein)
- BNC2 (basonuclin zinc finger protein 2)
- GPLD1 (glycosylphosphatidylinositol specific phospholipase D1)
- EIF5A (eukaryotic translation initiation factor 5A)
- GAPDH (glyceraldehyde-3-phosphate dehydrogenase)
